Dexamethasone_NCI-H2030
Homo sapiens, Harmonizome dataset Tahoe Therapeutics Tahoe 100M Perturbation Atlas

Dexamethasone perturbation in NCI-H2030 cell line (Tahoe Therapeutics)

Set type: drug perturbation
Association: gene-drug perturbation associations by differential expression of gene following drug perturbation
Measurement: gene expression by RNA-seq

Increased expression (100):
MT2A PM20D1 AKAP12 PDE4D NNMT BIRC3 TOP2A FGA SYNE2 FGB MT1X SRGN UTRN TBC1D8 AKAP13 ERRFI1 KLF6 WWOX FGG SLC38A2 PITPNC1 EFNA5 BICC1 RAD51B NAMPT
ANGPTL4 JAK1 FGD4 IGF2 NFIA TBC1D5 FAM135A PHF20 ANKRD28 DOCK5 LDHA ZMYND8 NTN4 CD109 MBNL1 HSPD1 NEBL ATP1A4 ADGRG6 PTPRM ZBTB20 RERE HIF1A BIRC2 GPC6
TFPI ZFHX3 MAP3K5 ACACA CAVIN2 CYP1B1 PRKDC SPTBN1 PLS3 SPIRE1 TPD52 TNRC6B MKI67 FCHSD2 BRIX1 GCLC LAMB1 PDS5A USP34 ABCC4 NFE2L2 TPX2 TAF15 CHD9 ANXA1
CUL5 PDE8A P4HA1 SBF2 MYO19 MAP4 RSL1D1 SPIDR NUCKS1 ZBTB38 CSGALNACT1 XPO1 MTDH EGFR BMP5 HADHA ALCAM SRP72 AGFG1 PTGES3 FIGN DNAH5 PER1 IL6R EPGN

Decreased expression (100):
GAPDH, FTL, HSP90AA1, TMSB10, ERO1A, VIM, HSPA5, FTH1, RPLP1, IER3, HSP90B1, ROBO2, TM4SF1, DOCK4, RPL23, RPL19, ACTG1, CMIP, SLC2A3, PLOD2, ASPH, RPS19, IGFBP3, YBX1, PFN1,
GPRC5A, FMNL2, ITGB1, PKM, RPS12, BNIP3L, S100A6, RPS8, P4HB, NEDD4L, SLC38A1, LGALS1, SAMD4A, HMGA1, PHLDA1, RPL35A, RPL31, S100A10, NAV3, RPS20, RPL11, EGR1, NR4A2, CXCL8, MKLN1,
COXFA4L3, ABL2, SMURF2, TRIO, LOC112694756, RPS17, IL6, HLA-B, MCL1, TPI1, GBE1, EXT1, RPL36, EIF1, RPL8, RAB7A, USP3, RPL26, ZFAND3, S100A9, RPLP0, POTEF, HNRNPA1, HLA-A, FAM107B,
RPS15, PARD3, RPL30, RPL37A, RPL28, SERF2, RPS21, TFPI2, RPL34, PTMA, STC2, RPL12, TAGLN2, RPL37, RPS23, NQO1, RPS27A, PRDX1, S100A11, EEF1G, FOSB, RPS16, CDK2AP2, NDRG1, MAP4K4
